Organism: Homo sapiens
Source: Enrichr library LINCS L1000 Chem Pert
Set type: genes differentially expressed after treatment with a drug or compound
Resource: https://clue.io/

Up-regulated or higher (93):
ADCK2, ALDH9A1, ALDOA, ANK1, ARHGEF12, BLMH, BNIP3, CLEC1B, CMAS, CYP2A7P1, CYP2E1, DIPK2B, ECPAS, EPHX2, FERMT2, FOXM1, GABPB1, GAPDH, HMOX1, HSPG2, HTR5A, HUNK, HUS1, IFT81, IGFBP1,
IGHM, IGHMBP2, IL16, IMPG1, INO80B, IQSEC3, IREB2, JMJD7, KAT8, KCNA2, KDM6A, KIAA0319L, LAMP2, LETM1, LHX1, LIG3, LSM7, MAPK14, MEAK7, MPP3, MPZL1, NFATC3, NR0B1, NR0B2, NR3C1,
NR4A2, NR4A3, NRG1, NRIP3, NRXN3, NTS, OSBPL7, PCNA, PGAM1, PHC1, PHKA1, PIH1D1, PLXNB2, POU4F3, PPP1CA, PRDM2, PRMT8, PRPF18, PRR14, PSMD10, PTMA, PTPRB, RBKS, RELB, SIGLEC8,
SNX11, SOS2, SPICE1, SYNRG, SYTL2, TADA3, TAFAZZIN, TAPBPL, TBC1D1, TCFL5, TDRD3, TJAP1, TM2D3, TRAM2, WSB1, ZCCHC24, ZNF33B, ZNF646

Down-regulated or lower (62):
- ARRB2 (arrestin beta 2)
- ARID5B (AT-rich interaction domain 5B)
- CIB2 (calcium and integrin binding family member 2)
- CACNG4 (calcium voltage-gated channel auxiliary subunit gamma 4)
- CA12 (carbonic anhydrase 12)
- CFLAR (CASP8 and FADD like apoptosis regulator)
- ADCY2 (adenylate cyclase 2)
- ANKRA2 (ankyrin repeat family A member 2)
- CPS1 (carbamoyl-phosphate synthase 1)
- RPP38 (ribonuclease P/MRP subunit p38)
- COL8A1 (collagen type VIII alpha 1 chain)
- DSG2 (desmoglein 2)
- ATP7A (ATPase copper transporting alpha)
- CHRDL1 (chordin like 1)
- PTGER4 (prostaglandin E receptor 4)
- SBSPON (somatomedin B and thrombospondin type 1 domain containing)
- EIF3B (eukaryotic translation initiation factor 3 subunit B)
- FAM163A (family with sequence similarity 163 member A)
- CLDN7 (claudin 7)
- BMP8A (bone morphogenetic protein 8a)
- CCL18 (C-C motif chemokine ligand 18)
- HADHB (hydroxyacyl-CoA dehydrogenase trifunctional multienzyme complex subunit beta)
- CD7 (CD7 molecule)
- CEP83 (centrosomal protein 83)
- BLNK (B cell linker)
- ADSS2 (adenylosuccinate synthase 2)
- ZNF83 (zinc finger protein 83)
- BABAM2 (BRISC and BRCA1 A complex member 2)
- ZNF821 (zinc finger protein 821)
- NOTCH1 (notch receptor 1)
- ZNF862 (zinc finger protein 862)
- AAGAB (alpha and gamma adaptin binding protein)
- MPIG6B (megakaryocyte and platelet inhibitory receptor G6b)
- CACNG5 (calcium voltage-gated channel auxiliary subunit gamma 5)
- CYP2A7 (cytochrome P450 family 2 subfamily A member 7)
- YJU2 (YJU2 splicing factor homolog)
- DEPDC5 (DEP domain containing 5, GATOR1 subcomplex subunit)
- ANKRD36BP2 (ankyrin repeat domain 36B pseudogene 2)
- NAXD (NAD(P)HX dehydratase)
- TFDP1 (transcription factor Dp-1)
- ARTN (artemin)
- CPS1-IT1 (CPS1 intronic transcript 1)
- PRKACA (protein kinase cAMP-activated catalytic subunit alpha)
- GH1 (growth hormone 1)
- BLVRA (biliverdin reductase A)
- CEP135 (centrosomal protein 135)
- DHRS2 (dehydrogenase/reductase 2)
- ARL4C (ARF like GTPase 4C)
- CCDC81 (coiled-coil domain containing 81)
- CYP2A6 (cytochrome P450 family 2 subfamily A member 6)
- ESRRA (estrogen related receptor alpha)
- HEBP2 (heme binding protein 2)
- HEG1 (heart development protein with EGF like domains 1)
- CEBPE (CCAAT enhancer binding protein epsilon)
- CARMIL1 (capping protein regulator and myosin 1 linker 1)
- BECN1 (beclin 1)
- BUB1 (BUB1 mitotic checkpoint serine/threonine kinase)
- FPR1 (formyl peptide receptor 1)
- SIKE1 (suppressor of IKBKE 1)
- ACACB (acetyl-CoA carboxylase beta)
- GNB5 (G protein subunit beta 5)
- RFC2 (replication factor C subunit 2)

Gene list: CPC003 HA1E 24H-c-1-10.0
